# doxycycline

Organism: Homo sapiens
Source: DSigDB
Evidence: expression signature from Connectivity Map microarrays

Down in HL60 cells (180):
ABCF2, ABI2, ADAM10, AGPS, API5, APOOL, ARFRP1, ASMTL, ATP13A3, ATP6V0A2, ATP6V1D, B3GNT2, BCAT1, BLVRA, BMP2K, BRF2, BRWD1, CA5BP1, CALU, CASD1, CASP2, CCNE2, CCZ1B, CDC25B, CFLAR,
CHD1L, CLN5, COPA, CORO1B, CPD, CR1, CRCP, CRTAP, CTSB, CUL3, CUL4B, CYBB, DBT, DCAF15, DCTN4, DDX3X, DHX9, DIXDC1, DLG1, DPH1, DPY19L2P2, DTX4, DUSP5, EFCAB14, EGR1,
EIF2AK1, ELK4, ELOA, EML4, ENDOD1, ENTPD1, ETFDH, EXOC5, EXOG, FARS2, FBXL5, FBXO21, FLI1, FOXO3, FOXO3B, GAS7, GCNT1, GEMIN2, GGA2, GID8, GIN1, GOSR2, GPR63, GTF2F1, GUF1,
HACD3, HGF, HMCES, HSP90B1, HTT, ING4, KDM7A, KIAA0485, KIF1B, KIF5B, KPNA1, LINC00667, LPIN2, LRIG2, LYST, MAGEH1, MAN1B1, MAP4K5, MAT2A, MBTPS1, MCM10, MCM9, MIPEP, MLLT10, MRS2,
NAT9, NEK2, NET1, NFRKB, NFX1, NIPSNAP1, NIPSNAP3B, NUP98, OVCA2, PAFAH1B1, PANK3, PHACTR2, PKP4, POLR1HASP, PON2, PPFIA1, PRKAR1A, PRKX, PRMT2IP, PRRC2C, PRRG1, PTGS1, RAD51D, RHOT2, RNASEH2B,
RRP7A, RRP7BP, SARS2, SASH1, SCAMP1, SCD, SDC4, SENP2, SKI, SLC11A2, SLC16A7, SLC19A1, SLC25A20, SLC29A1, SLC2A5, SLC38A6, SLC7A6, SMAD5, SMARCA2, SNAP23, SOCS5, SPTLC1, SSBP1, SSX2IP, ST6GALNAC4,
STAT1, TAP2, TFAM, TFCP2, TFIP11, THEM6, TMEM259, TMEM62, TOR1AIP1, TOX4, TRIB2, TRIM66, TRMT2B, TRRAP, TSN, TSPAN31, TSR3, UBE2L3, UBE3B, UTP18, VDAC3, WDHD1, WDR48, XPO7, YY1,
ZBED4, ZMYND11, ZNF510, ZNF576, ZNF696

Up in HL60 cells (390):
PKD2L2, GAGE2E, KCND3, GBP1, ZNF440, GAGE3, COPG2IT1, GAGE2B, SMR3B, KHDRBS2, SOCS2, KLF1, AKAP17A, ARHGEF10, KIR3DL1, SIGLEC8, WNT7B, SPANXC, SLC11A1, SOX5P1, S100A7, FGF8, MAGI2, NTM, PLXDC1,
TMPRSS4, GAGE12C, ZPR1P1, TNNT3, IGHM, PAX8, TIMM8A, IL1R1, IGHA1, ANKRD36, EDIL3, NAG18, TNP2, GAGE12D, DNAJB12, NACA2, TOP6BL, PRMT2, ATP2B2, MIR622, SMARCE1P2, GNRH1, IL37, PRB1, ABCB4,
PRB4, KRT8P17, CYP2U1, SSX1, SEPTIN5, PDE6C, PML, AKAP5, CD226, RBPMS, GAGE5, GTF2A1, LIMD1, SRPX, ABCC6, SPANXB1, ASAH1, LOXL1, EDN3, GAGE2D, LRTM1, CALML3, TCIM, SPATA31A7, TSSK2,
H2AC17, DMP1, MARCKS, ADAM3A, GTPBP4, SNORD73A, LOC653513, MAPRE3, ANGPT2, PDAP1, CD8A, KCNB2, NRAP, ABCC8, APPBP2, KMT2D, LAMB4, CD6, CORT, ADAMTS2, TRPC7, CWH43, LOC100996761, PPFIBP1, MLLT10P1,
TFPI, ADCY8, PDLIM5, CAMK1D, PPP1R3A, MAF, ZSCAN12, NKX2-1, IFT140, SOX2, XCL1, IFT74, VNN1, SERPINF1, H3C7, LOC100294145, PTPRA, CREM, DLC1, LILRB5, AFDN, SEMA3A, GP1BB, PLXNC1, TNP1,
PBOV1, GAGE7, GAGE12H, HOXA6, PPARA, BEND5, GZMH, ZNF711, DOCK6, RUFY3, TPM2, AAK1, TRO, GAGE12J, IGHV4-31, GUCA2A, TESPA1, KCNQ1OT1, PADI4, TCL6, MUC5B, SIX3, NRP2, CEACAM7, LOC100996724,
LMF1, SPATA31A5, HOXD12, FGFR2, JPH3, MOBP, ATXN3L, PBX2, POM121L9P, FCAR, KYNU, PSD4, SP100, MRE11, UNC93A, SPATA31A1, VCY, PPP1R2C, NHERF2, GGA2, CSHL1, TEF, MRPS11P1, ALDOB, PTN,
KRT8P12, PALMD, COL4A3, SCN2B, SGCA, SLC6A1, CLDN3, ITGB3, PDX1, APOB, DCBLD2, HOXD10, GABRA3, H3C2, KIF1C, CEP112, GAGE12G, KCNJ5, H3C1, NRXN3, RNASE1, KCNG1, TTC12, NRG1, CC2D1A,
MMP16, IGHV3-23, H3C3, LOC101060181, PRB3, TIGD6, PVR, TBX1, H3C8, HOXA7, PSMD5, HMGB3P30, FLT3LG, HABP4, PPP1R1A, NLGN1, TACR1, CA4, LOC730101, PLCE1, ADAM28, SPRR2B, KIR3DL2, GAGE2A, LILRP2,
GAGE4, XYLB, PP14571, TIMM17A, GTPBP1, H3C6, DLGAP1, ERV9-1, GAGE12I, H3C12, ONECUT2, LZTS1, TANK, EEA1, POLR3G, H3C4, ABO, IL1RN, SEPTIN10, LARGE1, GAGE12E, THPO, XCL2, CALD1, KLF5,
BCL2L1, TF, SMCP, HAB1, KCNQ4, RUNX1T1, PLA2G5, IL2, TFAP2B, STC1, SERINC2, CNGB1, ABCB1, SPATA31A3, LOC727983, SETD2, SPATA1, RALGPS1, EIF3F, LILRB2, EBF2, CEACAM1, ZNF415, OAS1, SPTLC3,
SPAG8, CDH6, GRM4, BMPR1B, EPHB1, HTR7P1, SEPT5-GP1BB, CAVIN3, HOXD13, ZNF44, MID1, HLA-DPA1, PTGER3, VCY1B, TUB, GAGE6, DNAJB5, IL7, MAB21L2, ZC3H7B, KIAA0040, NOL3, DSPP, FHL1, BRAP,
CD28, HMGB1P17, SPSB1, MSMB, GRM8, GAGE2C, ZNF334, KRT23, IGHV3-72, SMARCA1, LAMB1, FYB1, KRT20, TSR3, GBX2, TFAP2A, TJP3, WIZ, MAG, PBRM1, FRMD4B, HPR, MORC1, GAGE8, AFF2,
TCF3, ZNF385D, GAGE12F, BFSP1, ALPI, PDE4DIP, CTRL, ZNF81, PHF2, FOXA2, TSPY1, ALDOAP2, MAP1A, PKP3, ANG, CLEC10A, ARHGAP28, BMP7, FST, MEOX2, CPN2, SPATA31A6, CDH8, KCNJ13, AASS,
SPRR1A, AHI1, TAF13, DNAJC28, MAP9, MOG, GAGE1, SLC35E3, FLRT3, RPS3A, POLH, BTF3P11, SMR3A, AZGP1, SNAPC5, SPANXD, DOCK5, FABP7, UTP14A, SGCD, NF2, H1-5, ENTPD5, MET, H3C11,
PHLDA1, GABBR2, PLCB1, H3C10, SFRP1, ADRA1D, APOC3, ITGA3, ANKRD53, VENTXP1, SMURF1, LOC57399, ALDH6A1, ZNF749, IGHG1
